Gene list: BRD-K77181307
Species: Homo sapiens
Database: Harmonizome dataset LINCS L1000 CMAP Chemical Perturbation Consensus Signatures
Set type: small molecule perturbation
Association: gene-small molecule associations by differential expression of gene following small molecule perturbation
Measurement: gene expression by L1000 assay

Increased expression (243):
HSP90B2P, ITGB5, STK25, CBR1, NDUFA10, SEPTIN2, DUSP11, ARPC2, STX1A, CD46, TFAP2A, SLC35A1, KLF8, CHST1, ST6GALNAC5, RSRP1, SFT2D2, ATP6AP2, THAP9-AS1, N4BP1, RCOR1, MCM2, RIOK2, TTN, KHDC4,
SLC38A2, DYNC1LI1, EIF4A2, BLZF1, CDH13, HSPA1A, GAD2, SERPINB7, LGR5, ETFDH, CLEC2B, TTC17, WDR26, ZBTB11, ANKRD55, PTGS1, ACAP2, IDI2-AS1, ABI1, TGDS, SYF2, USP15, IQCB1, TMEM59, CD200,
HBP1, YTHDF3, ZNF451, NDUFA5, SS18L1, RMND5A, FEM1B, STAM, FARP2, MTO1, SYT13, OR2S2, CDK7, CHODL, LRRFIP1, GOLGA5, SERPINB2, SERINC1, PTPRN, SEMA3A, GLYR1, MMUT, TMEM168, THUMPD1, KIN,
UBE2A, CTAGE9, HSD17B12, CDK2, TOM1L1, KLHL20, SERPINE2, FBXO3, ST18, SCFD1, SPAG16, ZNF507, DUSP6, IFNA4, RIPK2, RNF114, OR12D3, MPL, DLK1, PICALM, BST1, CREG1, PASK, GMCL1, BCHE,
SUN1, CUL3, COPB1, GPR37, SLC38A1, KHSRP, ZNF263, MED23, MORC3, EGLN1, CXCL9, ITGB1BP2, KLK5, HIBCH, TNFAIP8, COPS8, EDRF1, OVGP1, CDR2, RNF34, RAB17, BNIP2, RNF11, ZNF75D, C2CD2L,
ERBB3, SPSB3, OPTN, HMGB2, PIK3R4, C14orf132, ODAD2, DR1, HMGCR, PDE4DIP, ATG4A, KLHDC10, RNF13, TDP2, RMC1, PPP1R7, SEC24D, TRIP4, TRPA1, SGMS1, ACRV1, BSN, STK38L, CXCL10, SORBS2,
NDEL1, TMED7, GLS2, EMC2, PGRMC2, ANKS1B, SPATA2, TCAF1, PPP2CA, TMPO, YTHDF2, CSGALNACT2, INSIG2, SERPINI1, NT5E, PPWD1, LARP4, PIGK, ADCYAP1, EXOC7, SMC4, MCUB, RFC1, CLEC1B, PLA2G12A,
RANBP9, CCDC28A, SEC22A, NUP42, NRGN, KCNH2, TWF1, SECISBP2, SLBP, MANSC1, UBE3A, WDR33, KCNMB3, MANEA, ATG4B, ARMCX5, USP1, BCL10, OSER1, NUMB, TUBB1, LRRC31, MTERF4, SRD5A1, BLTP1,
MBNL1, ICMT, PIGN, HHIPL2, SGCD, IFT25, MYO6, MTX2, ATP2C1, SEC62, KIFBP, RND3, TBPL1, RNF7, SPAG1, CDC40, EPRS1, GTF2B, CHMP2A, BLTP3B, LRTM1, NRBF2, COL15A1, RAB11A, WIPF2,
OTC, HOOK1, KANSL2, TVP23B, TBC1D4, DMPK, TAF7, EGR4, BTN1A1, ITGA10, MSL3, AMMECR1, CABYR, HSPA13, TMEM39A, GAS6, ZCCHC8, AVL9

Decreased expression (254):
LEP, ADAMTSL2, PIWIL2, MT1X, WSCD1, ABHD14A, GRTP1, SFXN1, STXBP2, SSTR5, NEUROG1, SLC25A10, GSTM2, ESPN, KIF1C, CLPP, TBC1D16, NACC2, KRT19, GSTM1, GTF2F1, WDR6, ANKFY1, GATD3, MEGF8,
R3HCC1, OSBPL7, CRYBB2, SYNPO, ETV3, FANCA, SLC19A1, RBBP9, GGT5, PDLIM1, GAS2L1, EIF3G, HNF1B, NUDT18, HDHD3, NTN3, EEF1D, MSMB, SEMA6B, TTLL5, KCNIP2, PTPN9, CFAP410, FARSA, ADRA2B,
PFAS, POM121, PRDM8, CCDC57, PPP2R2D, IFNAR2, RBPJL, HMHB1, VPS37B, ADAM19, CXCR3, SOX12, TRIP10, FZD2, AP5S1, COMMD4, NABP2, CYP2A13, STEAP4, SLC6A11, SHARPIN, FAM168A, SYTL2, ADIPOQ, CNN2,
GPX3, POU3F2, IRGQ, ASB13, RAD51D, A4GALT, MSI1, RAB8A, NF2, PDE6G, CEP295, GFER, MRPL28, NIPSNAP1, RRP9, EMC9, PTPRCAP, FABP3, ABR, ANGPTL7, NR6A1, DLG5, OSM, DENND2B, GRWD1,
LSM2, ECE1, CHIT1, SACS, P2RX3, GEMIN4, TBKBP1, LIMK1, PLAAT2, ZNF696, PYY2, OPA3, ENTPD6, NOP14-AS1, KCNQ4, ZBTB16, DLGAP5, USP49, NME4, DRG2, NOC4L, NFIB, ADGRL3, FLT3LG, TNK1,
ACTMAP, MRGBP, BFSP1, DDX31, IMPDH2, RHOBTB3, PHF7, ALX3, C8orf33, ZNF711, SENP3, CDCA3, FGF17, TTPAL, WFDC8, TEX264, PTPRS, ADRA2C, WDR43, SURF2, GIP, BIRC5, CRACDL, ZMYM3, NPHS1,
ASTN2, MRPS12, ACACA, EPCIP, JADE2, AURKB, THOC5, VRTN, MYBPC3, SLC4A7, C1orf56, ZNF79, RFX2, ZMAT5, B4GALT7, NRL, AKAP4, ERN2, FBXL8, ZNF669, SHOX2, NLGN3, TFEB, EXD3, TLCD3A,
SFPQ, TSR1, CRX, PCDHGA1, GJA8, OR2H2, PTGES2, UNC119B, ZNF324B, SYDE1, ANOS1, GSTM5, TEX261, TTC38, CDS2, PATZ1, CIDEC, DAPK2, MDM4, SEMA3G, RGR, FLT3, UBTD1, SORBS3, CDH22,
PLIN1, RITA1, PXDC1, LIMD2, SPATA6, P2RX6, P3H3, TPI1, CAPN5, KCND1, PCDHA10, CCNJL, GPS1, FAM215A, PLA2G10, CNNM3, VAX2, ENSA, IGFALS, PRMT7, NT5C, SLC27A2, HOXC8, PRR7, FSTL3,
LSM14A, ZNF385D, FN3K, RNLS, UBE2G2, NOS2, IKZF4, SARS2, CHAF1A, TUSC2, RND2, C12orf43, NXPE3, TERT, SNX17, JAM2, TPM4, IDUA, CYP2W1, ERI3, SPEF1, C1RL, CSPG5, VAV1, PCIF1,
DDX11, GSR, EFNA2, EIF2B4
